Set: H3 Nurd Subunit Ge GSE110382 1
Species: Mus musculus
Database: Enrichr library RNAseq Automatic GEO Signatures Mouse
Study: GSE110382
Set type: genes differentially expressed between conditions of a GEO RNA-seq study

Up-regulated or higher (250):
1810009A15Rik, Ablim1, Adam12, Agap2, Akap13, Anapc13, Apc2, Apol6, Apool, Arl2, Arl3, Asb4, Atp11c, Atp5mc2, Atp5me, Atrx, Bloc1s1, C920009B18Rik, Cacna1a, Catip, Cbr2, Cbx1, Ccdc34, Cd164, Cemip,
Chpt1, Cnn1, Cnot6, Col1a2, Col4a5, Col4a6, Cops9, Cox6c, Cpeb3, Ctf1, Cul4b, Cwf19l2, Cxcl1, Cyp26b1, D3Ertd751e, Dclk1, Dhx57, Dmkn, Dnajb14, Dr1, Dynlt2b, Dynlt3, Ecm1, Emc3, Emilin1,
Emp3, Eny2, Erbin, Espnl, Esyt2, Etfrf1, F8, Fam13c, Fam91a1, Fkbp2, Fndc3a, Gamt, Gcc2, Ginm1, Glt8d2, Gm10073, Gm10076, Gm10132, GM10434, GM10719, GM10721, Gm13341, Gm14681, Gm15080, GM17305,
Gm2541, Gm28438, Gm4149, Gm42674, Gm43517, Gm43664, Gm4374, Gm6142, Gm6969, Gsta4, Gstm1, Gstm2, Gstm7, H2-T23, H60b, Hcfc1r1, Hnrnpa1, Hnrnpab, Hoxa3, Ids, Ikbip, Impact, Iqcg, Kansl1l, Kat2b,
Klf3, Ldb3, Lgals1, Lmf2, Lrif1, Lrrc17, Lxn, Ly6e, Lyrm4, Magee1, Maml2, Map3k2, Mbd2, Mbd5, Mdh1, Mettl2, Mfap3, Mia3, Miga1, Mmgt1, Mob4, Morn2, Mpc2, mt-Atp6, mt-Atp8,
mt-Co3, mt-Cytb, mt-Nd2, mt-Nd3, mt-Nd4l, mt-Nd6, Mthfsl, Mtres1, Mttp, Myl9, Nacc2, Nanp, Nbea, Ncam1, Ndufa12, Ndufa3, Ndufb4, Ndufs6, Nipsnap2, Nucb2, Nxt2, Ogn, Optc, Pcdhga6, Pcyt1b,
Pdgfrb, Perm1, Pex39, Phc3, Polr2k, Pphln1, Ppp2r1b, Pspc1, Pmp22, Rab11fip2, Rab39b, Ralgapa1, Rap2b, Retreg1, Rfx3, Rida, Ro60, Romo1, Rpl10, Rpl11, Rpl23a-ps3, Rpl29, Rpl30, Rpl35rt, Rpl36,
Rpl36a, Rpl37rt, Rpl38, Rpl39, Rpl39-ps1, Rpl41, Rpl5, Rps23, Rps26-ps1, Rps28, Rsrc1, Rtn3, S100a13, S100a4, Sarnp, Scpep1, Sec61g, Sema3c, Senp8, Setd7, Sh3d19, Shroom4, Sigirr, Sik2, Slc10a3,
Slc1a3, Slc5a3, Slc9a6, Slco1a6, Smim10l1, Smim11, Sorbs1, Sparc, Spata17, Ssc5d, Ssr2, Ssr4, Stxbp4, Sub1, Sync, Tbata, Tfam, Tfg, Thbs3, Tmed8, Tmem109, Tmem184a, Tmem69, Tnrc6b, Tomm7,
Tpm2, Trappc2, Trim2, Trip4, Trub1, Ttc8, Ttyh2, Ube2g1, Uba52, Upf3b, Upk3b, Uqcr11, Vegfd, Xlr4b, Xlr4c, Yes1, Zbtb8os, Zcrb1, Zfhx4, Zfp518a, Zfp710, Zfp773, Zfp950, Zhx2, Zmat1

Down-regulated or lower (249):
2510009E07Rik Acvr2b Adgre5 Adgrg5 Adissp Agk Ak2 Akr1c18 Ano3 Apobec1 Arhgap6 Atmin Atp10d Atp6v1b2 Atp8b4 B3gnt5 B430305J03Rik Brinp1 Calcrl Casp1 Cbx3-ps7 Ccnd3 Cd300lb Cd48 Cd80
Cd93 Cdh26 Cdh5 Cdk20 Cdr2 Ces1g Ces2e Cfap20dc Chmp7 Cldn34b1 Coq2 Cp Cracr2a Crispld1 Ctla2b Ctsl Cx3cl1 Dbndd2 Dcxr Ddi2 Dennd11 Dhrs1 Dmp1 Dnaaf9 Dppa2
Dusp4 Dusp9 E2f1 Efhd2 Ei24 Enho Ereg Esx1 Fam110c Fcna Fhip2b Flot2 Flt1 Foxf2 Frmpd4 Galnt12 Gch1 Gcnt4 Gins4 Gipc1 Glce Gli1 Glns-ps1 Glul Gm10108
Gm10241 Gm10557 Gm12112 Gm12669 Gm12918 Gm13453 Gm13461 Gm13772 Gm14633 Gm15128 Gm15387 Gm15421 Gm15428 Gm20431 Gm28437 Gm28539 Gm3636 Gm4366 Gm45208 Gm4735 Gm5886 Gm6055 Gm7993 Gm8203 Gm8741
Gm9256 Gm9892 Gpat4 Gpr39 Gpr85 Gsto2 H3f3c Hadhb Hmga2 Hpcal1 Ifrd1 Ifrd2 Il13ra2 Il1rl2 Il22ra1 Impdh1 Impdh2-ps Irf5 Irf6 Islr2 Itga6 Itgb1 Itpripl1 Kank1 Klf5
Klra2 Krt80 Krt86 Lif Fez1 Mapkapk2 Mb21d2 Megf10 Hgf Mreg Myzap N4bp1 Nckap1l Nelfcd Nlrp10 Nos1 Cnp Npy4r Nr4a1 Nupr1 Oas1a Opn3 Osgin1 Ostm1 P2ry2
Pam Parvb Pdcd5-ps Pdp2 Peg3 Pfkfb3 Pfkp Pgk1-rs7 Pgs1 Pi4k2b Pim1 Pitpnc1 Plagl2 Ppargc1b Ppp1ccb Ppp1r12c Ppp1r2-ps4 Ppp1r3b Procr Ptgs1 Ptpa Ptpn6 Ptpn7 Ptpru Rab20
Rab3c Rab5if Rabggta Ramp3 Rasgef1b Rbm3-ps Rbm38 Rbm47 Rgmb Rhobtb2 Riok3 Rnase4 Rnf157 Rnf43 RP23-457I3.2 Rpl10-ps1 Rpl15-ps3 Rpl7a-ps11 Rpl9-ps4 Rps8-ps1 Rragd Scap Sec24c Sele Sema3a
Serpina12 Serpina1a Sesn2 Setd6 Sfrp1 Sh2b3 Shank1 Shkbp1 Simc1 Slc14a1 Slc16a11 Slc16a13 Slc20a1 Slc25a30 Slc39a14 Slc45a3 Slco5a1 Smg9 Smim3 Specc1 Spef1 Sqor Srl Srsf4 St6galnac4
Stn1 Svop Synj2 Thbd Thbs2 Tlcd3a Tmed2b Tmem134 Tnfaip2 Tnfsf9 Trib2 Trib3 Trim30a Trim9 Tspan11 Tspyl3 Twist2 Ubash3b Ubox5 Upp1 Vps37b Wsb2 Zdhhc7 Zfpm1
